# TRIO knockdown 96h PC3

Organism: Homo sapiens
Source: Enrichr library L1000 Kinase and GPCR Perturbations
Set type: genes differentially expressed after knockdown, knockout, mutation or overexpression of the named gene
Resource: https://clue.io/

Up-regulated or higher (300):
DCAF4, RBM41, RREB1, CIC, NRG2, TUT7, TCF12, NCR2, KLHL9, PDGFA, PDX1, DLG4, PBRM1, MECP2, ESS2, BTRC, BAZ1B, CXXC1, UBE3A, ANKHD1, MED28, PLLP, ALPI, FMNL1, GMPPA,
BRD4, C2CD2L, ZNF7, DUSP4, TMEM87A, SLC26A1, PRRC2A, KIF13A, DOCK3, SPTBN1, GOLGA8G, ATP1A3, PABPC3, MTF1, H2BC8, ZNF135, TTF1, CALCOCO1, SOX4, SAGE1, NCOA3, TRPM4, SLC15A2, SPMAP2, LARS2,
RPP38, FOXN3, CDK13, RFX1, SLC38A7, BRSK2, SPTBN5, GFRA2, MAST2, WDR45B, LOC440792, ARVCF, TRIOBP, MRPS16, ZNF562, SBNO2, GOLGA2, SPTLC3, ENTPD3, FLJ22184, TRADD, GSTCD, H2BC9, MYC, TUBGCP2,
UBAP2L, DDIT4, ZC3H15, MYBBP1A, LINC00588, SPIDR, KIFC1, MINDY3, SUPT16H, SLC8B1, SNAI1, RNF40, DRC4, RIPK1, ARR3, LINC00115, SCAF8, THRAP3, TNNT2, SIK3, SLC6A9, OSBPL2, PFKL, CCDC85B, SIRT4,
VPS13D, ZFYVE21, NPPB, KRT38, CLEC16A, STAB2, CCDC9, ALOX12B, ATXN7, RUNX1, AGPAT2, TAOK2, CHIA, MAST1, ARFIP2, LCMT2, PTP4A1, NUMA1, GUCY2F, RCC1, NOVA2, ZNF335, DNAJB12, RNASE3, BRF1,
CCDC28A, TRPM2, OSBPL7, ADGRG3, ZNF446, APBA3, DNAH9, FAM182B, HDGFL3, SPP1, INSIG2, USH2A, MYCT1, MAU2, CROCCP3, CXCR5, HCFC1, GTF2F1, GRK2, LDLRAD4, LSS, PPP4R2, CCDC82, CSNK1A1, MAP2K7,
DMP1, ANTXR1, SOX13, HSPBP1, CLTB, FTSJ3, GALNS, LMF2, VPS35, RRBP1, TXN, EPM2A, KCNQ2, IMMT, TTPAL, ZNF428, SDHAP1, SCAMP4, CNOT7, TMEM143, MAX, PRR5, ENTPD4, WSCD1, C11orf16,
NUDCD3, ACOX3, WASHC4, CACTIN, SNAPC3, HNRNPU, C22orf31, PHC2, CDKN1A, ABCC5, TOMM70, CTDSP1, CERNA1, CABP5, FBXW11, MTTP, SAMD4B, KCNE1, AMPH, WRNIP1, SCAND2P, CSNK1G1, TET3, KAZN, CHTOP,
ZER1, ARNT, DHX30, CHMP3, EPN1, CBL, MC1R, ACSBG1, MASP2, KIF17, ELMO3, RAB23, LOC730227, SLC38A3, EXTL1, NXPH4, PLCE1, IRF3, SART3, PHGDH, WDHD1, SETDB1, ZCCHC14, KCNJ9, TTLL5,
PRDM16, MINDY2, MORN1, GUCY1A2, VPS33A, LYPLA2P1, SH3BP5, NFKB2, RAPSN, PIK3C2B, ZNF839, RORB, ARHGEF3, CDS1, CTNS, PRPF31, PGAP6, ROPN1B, SIX6, CACNA1I, SNTB2, TADA3, G3BP1, SIGLEC6, PIP4K2B,
MAMLD1, SLC16A8, CBARP, SPAG8, TRIM26, SYMPK, EDN1, KCNA2, AP2S1, FKBP8, SIPA1L1, TBX19, NINJ1, SIAH1, TIAM1, CSPP1, ARFRP1, HNRNPUL2, ZC2HC1C, ALPP, DRD4, PLPP2, WWP2, KCTD7, N4BP1,
ATP10A, PLA2G2F, GRM3, MEP1B, WARS2, HSP90AA1, CLPX, ARMH3, R3HDM1, DUSP22, AAMP, ITIH2, PIGA, HTR1A, NYX, ZNF304, B9D2, ABRAXAS2, EIF4H, KANSL3, RSPH6A, TP53, NFATC4, SAFB, ZNF444

Down-regulated or lower (300):
ABCA4 ACAP2 ACRV1 ACTA1 ADAM2 ADAM20 ADAMTS20 ADAMTS7 ADARB1 ADGRB3 AHCYL1 AKIRIN2-AS1 ALG13 ALK AMPD2 ANKRD46 ANKS1B ANO3 APPBP2 ARHGAP11A ARHGAP15 ARMCX2 ASB9 ASF1B ASPH
ATF6 ATP6V0A2 AUNIP BACE2 BAD BARX2 BCL7B BIRC5 BLVRA BNIP1 C1orf35 C5orf15 CACNG1 CALM1 CAMKMT CAPN11 CARTPT CCDC30 CCNB1 CD36 CD40 CDC20 CDC45 CDK1 CENPM
CIRBP CKM CLDN6 COLEC10 COX10 COX16 CPA2 CRLF3 CRYGA CRYGB CSTF1 CTSA CTSL CYLC1 CZIB DAP DDI2 DEGS1 DGCR6L DHODH DNAJB5 DNM1L DOK3 DPYSL3 DUSP14
ECEL1 EDEM1 EEF1B2 ENOPH1 ERCC8 ETFB EXOC6B EXOG FAAP100 FAM124B FAM224A FAT1 FGF22 FHL2 FNTA FOXE3 FSCN3 GAD2 GALK2 GALNT8 GCAT GFRA3 GGTLC1 GHRH GIGYF2
GINS3 GIPC2 GNAI3 GNAT1 GNG11 GP2 GPR18 GPR27 GPR6 GPX5 GRIK2 GSPT2 GTF2A2 GTF2E1 GTF2F2 H4C4 HBBP1 HERC3 HOXA2 HPN HRH3 HSF2BP HTR1D HTR1E HTR2C
HTR5A HTRA1 HUS1 IFNA10 IL3 INSL4 ITGAE ITGB5 IVL JAK3 KATNBL1 KCNA3 KCNIP2 KIDINS220 KIF2C KLF1 KLRC4 KPNA2 KRT32 KRTAP2-4 LBR LILRA1 LOC441204 LOC81691 LRP8
LY6G6E MAN1A2 MAP2K6 MAPK11 MARCHF7 MBL1P MCM10 MELK METTL2B MIEF1 MIP MSH6 MSR1 MTMR6 MTOR MYH13 MYH2 MYNN MYO19 MYOT MYOZ3 NAA11 NECTIN1 NEFM NEIL3
NIPSNAP1 NKAPD1 NKX2-5 NLGN1 NRTN NSMCE4A NSUN7 NUBPL NUDT18 NUDT6 NUP85 NUP88 OBI1 ODF1 OGFOD2 OR2F1 OR2H2 P2RX6 P4HTM PARP1 PAX3 PAX7 PCNX4 PDCD5 PDE6B
PDE6D PGM1 PGP PGRMC1 PHKB PITX2 PMS2P3 PNLIPRP1 PPP2R5A PRDM9 PSG1 PSMA3 PSMC1 PSMC2 PTCD3 PTDSS2 PTPRJ QTRT2 RABGGTB RAC1 RAD51AP1 RAD51D RAD54L RAE1 RFX3
RGS17 RGS9 RHOT1 RIC3 RIOK2 RIPK2 RPL13A RPL23 RPL34 RPS6 RRAGB RRAS RS1 RWDD2A SCLY SCN9A SCRN1 SDHB SERPINA1 SLC22A14 SLC25A17 SLC28A2 SLC2A6 SLC66A1 SLC8A1
SMAD4 SMARCE1 SMG6 SMIM8 SNX16 SOCS2 SP4 SRM SRSF11 SUV39H1 SYNGR4 TAAR3P TACO1 TADA2A TAF1A TCEAL1 TCERG1 TCTN1 TDRD3 TERT TFAM TIMELESS TIMM22 TMED5 TMEM184C
TMEM242 TNFSF11 TNIP3 TRAF3 TRBV10-2 TRIM5 TRMT1 TSR3 TSSC4 TSSK2 TTN TUBAL3 TXNRD1 UBA3 UBE2A VPS28 VWA8 WDR41 ZNF208 ZNF215 ZNF507 ZNF613 ZNF706 ZPBP ZWINT
